Organism: Homo sapiens
Source: Harmonizome dataset Tahoe Therapeutics Tahoe 100M Perturbation Atlas
Set type: drug perturbation
Association: gene-drug perturbation associations by differential expression of gene following drug perturbation
Measurement: gene expression by RNA-seq

Increased expression (100):
- HNRNPA2B1 (heterogeneous nuclear ribonucleoprotein A2/B1)
- GOLGA4 (golgin A4)
- RBM39 (RNA binding motif protein 39)
- HNRNPH1 (heterogeneous nuclear ribonucleoprotein H1)
- RPS3 (ribosomal protein S3)
- RPS12 (ribosomal protein S12)
- LDHA (lactate dehydrogenase A)
- PTMA (prothymosin alpha)
- HSPA5 (heat shock protein family A (Hsp70) member 5)
- SET (SET nuclear proto-oncogene)
- BHLHE40 (basic helix-loop-helix family member e40)
- DSCAM (DS cell adhesion molecule)
- BCLAF1 (BCL2 associated transcription factor 1)
- AKAP12 (A-kinase anchoring protein 12)
- BRD4 (bromodomain containing 4)
- TAF1D (TATA-box binding protein associated factor, RNA polymerase I subunit D)
- HSP90AA1 (heat shock protein 90 alpha family class A member 1)
- ASPH (aspartate beta-hydroxylase)
- FN1 (fibronectin 1)
- EIF1 (eukaryotic translation initiation factor 1)
- RSRC2 (arginine and serine rich coiled-coil 2)
- MACF1 (microtubule actin crosslinking factor 1)
- RPL14 (ribosomal protein L14)
- PRPF40A (pre-mRNA processing factor 40A)
- WAC (WW domain containing adaptor with coiled-coil)
- KMT2E (lysine methyltransferase 2E (inactive))
- RPS6 (ribosomal protein S6)
- NPM1 (nucleophosmin 1)
- RPL26 (ribosomal protein L26)
- HNRNPC (heterogeneous nuclear ribonucleoprotein C)
- SETD2 (SET domain containing 2, histone lysine methyltransferase)
- RPL37 (ribosomal protein L37)
- MSN (moesin)
- DGKD (diacylglycerol kinase delta)
- MAP4K4 (mitogen-activated protein kinase kinase kinase kinase 4)
- MYH9 (myosin heavy chain 9)
- LUC7L3 (LUC7 like 3 pre-mRNA splicing factor)
- RRBP1 (ribosome binding protein 1)
- PPP6R3 (protein phosphatase 6 regulatory subunit 3)
- AP2B1 (adaptor related protein complex 2 subunit beta 1)
- RPL37A (ribosomal protein L37a)
- DYNC1I2 (dynein cytoplasmic 1 intermediate chain 2)
- HSPA8 (heat shock protein family A (Hsp70) member 8)
- PNN (pinin, desmosome associated protein)
- PLOD2 (procollagen-lysine,2-oxoglutarate 5-dioxygenase 2)
- MORF4L2 (mortality factor 4 like 2)
- RPL35A (ribosomal protein L35a)
- RDX (radixin)
- MT2A (metallothionein 2A)
- RPS27A (ribosomal protein S27a)
- SRSF11 (serine and arginine rich splicing factor 11)
- HSP90B1 (heat shock protein 90 beta family member 1)
- SF3B1 (splicing factor 3b subunit 1)
- RABGEF1 (RAB guanine nucleotide exchange factor 1)
- GIGYF2 (GRB10 interacting GYF protein 2)
- RBM25 (RNA binding motif protein 25)
- GOLGB1 (golgin B1)
- H3-3B (H3.3 histone B)
- APP (amyloid beta precursor protein)
- TPI1 (triosephosphate isomerase 1)
- EPB41L2 (erythrocyte membrane protein band 4.1 like 2)
- DNAJC2 (DnaJ heat shock protein family (Hsp40) member C2)
- TRA2A (transformer 2 alpha homolog)
- RAN (RAN, member RAS oncogene family)
- ZC3H11A (zinc finger CCCH-type containing 11A)
- ATRX (ATRX chromatin remodeler)
- MARK3 (microtubule affinity regulating kinase 3)
- DDX56 (DEAD-box helicase 56)
- PRP4K (pre-mRNA processing factor kinase PRP4K)
- SLC25A3 (solute carrier family 25 member 3)
- RAP1B (RAP1B, member of RAS oncogene family)
- KMT2C (lysine methyltransferase 2C)
- RPL15 (ribosomal protein L15)
- ERRFI1 (ERBB receptor feedback inhibitor 1)
- TMEM263 (transmembrane protein 263)
- SPTBN1 (spectrin beta, non-erythrocytic 1)
- EIF5B (eukaryotic translation initiation factor 5B)
- DHX9 (DExH-box helicase 9)
- RPS8 (ribosomal protein S8)
- DNAJC25 (DnaJ heat shock protein family (Hsp40) member C25)
- HSP90AB1 (heat shock protein 90 alpha family class B member 1)
- DCBLD2 (discoidin, CUB and LCCL domain containing 2)
- BIRC2 (baculoviral IAP repeat containing 2)
- UACA (uveal autoantigen with coiled-coil domains and ankyrin repeats)
- LRRFIP2 (LRR binding FLII interacting protein 2)
- HUWE1 (HECT, UBA and WWE domain containing E3 ubiquitin protein ligase 1)
- DDX60 (DExD/H-box helicase 60)
- ELP2 (elongator acetyltransferase complex subunit 2)
- USP8 (ubiquitin specific peptidase 8)
- TAPBP (TAP binding protein)
- WWTR1 (WW domain containing transcription regulator 1)
- KIF5B (kinesin family member 5B)
- HNRNPDL (heterogeneous nuclear ribonucleoprotein D like)
- GFPT1 (glutamine--fructose-6-phosphate transaminase 1)
- ELOF1 (elongation factor 1)
- RAD51B (RAD51 paralog B)
- SCAF8 (SR-related CTD associated factor 8)
- ELF2 (E74 like ETS transcription factor 2)
- PRRC2C (proline rich coiled-coil 2C)
- YY1 (YY1 transcription factor)

Decreased expression (100):
- GAPDH (glyceraldehyde-3-phosphate dehydrogenase)
- PKM (pyruvate kinase M1/2)
- CDKAL1 (CDKAL1 threonylcarbamoyladenosine tRNA methylthiotransferase)
- AFF4 (ALF transcription elongation factor 4)
- SLC38A2 (solute carrier family 38 member 2)
- BSG (basigin (Ok blood group))
- TMEM123 (transmembrane protein 123)
- IQGAP1 (IQ motif containing GTPase activating protein 1)
- VDAC1 (voltage dependent anion channel 1)
- ANKRD28 (ankyrin repeat domain 28)
- ZNF438 (zinc finger protein 438)
- NFE2L2 (NFE2 like bZIP transcription factor 2)
- PRR16 (proline rich 16)
- FBXO11 (F-box protein 11)
- CBFA2T2 (CBFA2/RUNX1 partner transcriptional co-repressor 2)
- PTPN12 (protein tyrosine phosphatase non-receptor type 12)
- PALM2AKAP2 (PALM2 and AKAP2 fusion)
- AHCTF1 (AT-hook containing transcription factor 1)
- USP34 (ubiquitin specific peptidase 34)
- HERC4 (HECT and RLD domain containing E3 ubiquitin protein ligase 4)
- MAP3K5 (mitogen-activated protein kinase kinase kinase 5)
- HELZ (helicase with zinc finger)
- PAFAH1B1 (platelet activating factor acetylhydrolase 1b regulatory subunit 1)
- NUP98 (nucleoporin 98 and 96 precursor)
- IGF2BP3 (insulin like growth factor 2 mRNA binding protein 3)
- ZNF609 (zinc finger protein 609)
- FTH1 (ferritin heavy chain 1)
- MCTP1 (multiple C2 and transmembrane domain containing 1)
- SQSTM1 (sequestosome 1)
- MED13 (mediator complex subunit 13)
- VIM (vimentin)
- ASH1L (ASH1 like histone lysine methyltransferase)
- GNAS (GNAS complex locus)
- ERBIN (erbb2 interacting protein)
- COG5 (component of oligomeric golgi complex 5)
- COLEC11 (collectin subfamily member 11)
- TUBA1B (tubulin alpha 1b)
- DCAF6 (DDB1 and CUL4 associated factor 6)
- SLC36A4 (solute carrier family 36 member 4)
- TUBB4B (tubulin beta 4B class IVb)
- BPNT2 (3'(2'), 5'-bisphosphate nucleotidase 2)
- TFDP2 (transcription factor Dp-2)
- PDGFA (platelet derived growth factor subunit A)
- SMYD3 (SET and MYND domain containing 3)
- ASPM (assembly factor for spindle microtubules)
- CAMKMT (calmodulin-lysine N-methyltransferase)
- UBE2G1 (ubiquitin conjugating enzyme E2 G1)
- ANXA1 (annexin A1)
- PHLDA1 (pleckstrin homology like domain family A member 1)
- TUBB (tubulin beta class I)
- TUT4 (terminal uridylyl transferase 4)
- RPS14 (ribosomal protein S14)
- ERCC6L2 (ERCC excision repair 6 like 2)
- EEF2 (eukaryotic translation elongation factor 2)
- INTS6 (integrator complex subunit 6)
- PNPLA8 (patatin like domain 8, phospholipase A2)
- LGALS1 (galectin 1)
- IRAK2 (interleukin 1 receptor associated kinase 2)
- DNAAF9 (dynein axonemal assembly factor 9)
- PERP (p53 apoptosis effector related to PMP22)
- ARPC3 (actin related protein 2/3 complex subunit 3)
- RIGI (RNA sensor RIG-I)
- RASSF3 (Ras association domain family member 3)
- SND1 (staphylococcal nuclease and tudor domain containing 1)
- SRSF3 (serine and arginine rich splicing factor 3)
- RAB22A (RAB22A, member RAS oncogene family)
- GABBR1 (gamma-aminobutyric acid type B receptor subunit 1)
- RALGAPA1 (Ral GTPase activating protein catalytic subunit alpha 1)
- AVL9 (AVL9 cell migration associated)
- BLTP2 (bridge-like lipid transfer protein family member 2)
- CPLANE1 (ciliogenesis and planar polarity effector complex subunit 1)
- NR4A3 (nuclear receptor subfamily 4 group A member 3)
- CRK (CRK proto-oncogene, adaptor protein)
- KDM6B (lysine demethylase 6B)
- ETFA (electron transfer flavoprotein subunit alpha)
- KLHL24 (kelch like family member 24)
- MKLN1 (muskelin 1)
- LAMA5 (laminin subunit alpha 5)
- ZC3H12B (zinc finger CCCH-type containing 12B)
- TMSB10 (thymosin beta 10)
- HLA-C (major histocompatibility complex, class I, C)
- PRKCA (protein kinase C alpha)
- TBK1 (TANK binding kinase 1)
- UBE2H (ubiquitin conjugating enzyme E2 H)
- PIK3CB (phosphatidylinositol-4,5-bisphosphate 3-kinase catalytic subunit beta)
- AKAP9 (A-kinase anchoring protein 9)
- CEMIP2 (cell migration inducing hyaluronidase 2)
- PAWR (pro-apoptotic WT1 regulator)
- DIAPH3 (diaphanous related formin 3)
- ADIPOR2 (adiponectin receptor 2)
- ABL2 (ABL proto-oncogene 2, non-receptor tyrosine kinase)
- CLIP2 (CAP-Gly domain containing linker protein 2)
- LARP4 (La ribonucleoprotein 4)
- CSNK1A1 (casein kinase 1 alpha 1)
- DPYD (dihydropyrimidine dehydrogenase)
- FAM120B (family with sequence similarity 120 member B)
- RPLP0 (ribosomal protein lateral stalk subunit P0)
- TNRC6B (trinucleotide repeat containing adaptor 6B)
- REV3L (REV3 like, DNA directed polymerase zeta catalytic subunit)
- PHTF2 (putative homeodomain transcription factor 2)

Gene list: Clofarabine_SW 1271
Clofarabine perturbation in SW 1271 cell line (Tahoe Therapeutics)
